# LJP006 SKBR3 3H-NVP-TAE684-3.33

Organism: Homo sapiens
Source: Enrichr library LINCS L1000 Chem Pert
Set type: genes differentially expressed after treatment with a drug or compound
Resource: https://clue.io/

Up-regulated or higher (42):
AGR2 AMD1 AXIN1 BHLHE40 BIRC3 CEACAM5 CEMIP2 CXCL8 CYP1B1 DUSP4 EFHD2 EZR GLIPR1 GREM1 ISG20 JMJD6 LDLR LGALS4 LYN MAP7 MMP12 MYC NFKBIA NR4A3 PGK1
PHLDA2 PLCB4 PLOD2 POSTN PRDX4 PTP4A1 SCG5 SFN SORBS2 SPAG9 STX1A SULF1 TFF1 TFF3 TNFAIP3 TNIP1 TSPAN4

Down-regulated or lower (45):
- CAMK2N1 (calcium/calmodulin dependent protein kinase II inhibitor 1)
- SRPX (sushi repeat containing protein X-linked)
- CHRDL1 (chordin like 1)
- PIK3R1 (phosphoinositide-3-kinase regulatory subunit 1)
- NRCAM (neuronal cell adhesion molecule)
- APBB2 (amyloid beta precursor protein binding family B member 2)
- GNA15 (G protein subunit alpha 15)
- KRT14 (keratin 14)
- NMU (neuromedin U)
- CDKN2C (cyclin dependent kinase inhibitor 2C)
- SGCB (sarcoglycan beta)
- PEG3 (paternally expressed 3)
- C7 (complement C7)
- ADIRF (adipogenesis regulatory factor)
- JADE3 (jade family PHD finger 3)
- CRYAB (crystallin alpha B)
- GARRE1 (granule associated Rac and RHOG effector 1)
- CXCR4 (C-X-C motif chemokine receptor 4)
- LEPR (leptin receptor)
- TACSTD2 (tumor associated calcium signal transducer 2)
- H1-2 (H1.2 linker histone, cluster member)
- CCNB2 (cyclin B2)
- CST6 (cystatin E/M)
- PXDN (peroxidasin)
- EFHD1 (EF-hand domain family member D1)
- GJA1 (gap junction protein alpha 1)
- SLC27A6 (solute carrier family 27 member 6)
- EDNRA (endothelin receptor type A)
- GULP1 (GULP PTB domain containing engulfment adaptor 1)
- ARHGAP29 (Rho GTPase activating protein 29)
- ABCA8 (ATP binding cassette subfamily A member 8)
- TMSB15A (thymosin beta 15A)
- CCL2 (C-C motif chemokine ligand 2)
- BLNK (B cell linker)
- SMURF2 (SMAD specific E3 ubiquitin protein ligase 2)
- FLRT3 (fibronectin leucine rich transmembrane protein 3)
- CD36 (CD36 molecule (CD36 blood group))
- GNAI1 (G protein subunit alpha i1)
- AQP3 (aquaporin 3 (Gill blood group))
- DEFB1 (defensin beta 1)
- DKK1 (dickkopf Wnt signaling pathway inhibitor 1)
- KLK10 (kallikrein related peptidase 10)
- PALMD (palmdelphin)
- EVI2A (ecotropic viral integration site 2A)
- NXN (nucleoredoxin)
